# Dek-Dependent Hpv Neck Hnscc GSE70462 1

Organism: Homo sapiens
Source: Enrichr library RNAseq Automatic GEO Signatures Human
Set type: genes differentially expressed between conditions of a GEO RNA-seq study

Up-regulated or higher (250):
ABCA1, ABCC10, ABCC3, ABCD1, ABHD14A-ACY1, ABHD16A, ABTB2, AC068533.7, ACSL5, ADAMTS13, ADGRG1, ADHFE1, ADPRHL1, AGBL2, AHCYL2, AIFM3, AKR1A1, AL513122.1, AL513122.2, ALS2CL, ANXA4, AP003419.11, APBB3, APOL3, ARAP3,
ARHGEF10L, ARID4A, ARSD, BBS1, BKGD, BMF, BUB1B-PAK6, C3, CACFD1, CAPN3, CARD16, CARF, CASTOR1, CCDC92, CCND1, CD9, CDKN1B, CHKB-CPT1B, CLCN3, CLCN5, CLDN1, CLEC18A, CMTM3, COL6A1, COX7C,
CPNE2, CTD-2192J16.22, CTSO, CYB5R1, CYP4V2, CYSRT1, DAPP1, DENND1B, DENND6B, DGKA, DNAH1, DNHD1, DOCK9, DOP1B, DSC2, EIF2AK3, ENDOV, ERAP2, F8, FAM114A1, FAM234B, FAM3C, FBXO32, FHIP2B, FNDC3B,
GAA, GBP3, GGACT, GGT6, GJB4, GLRX, GOLGA6L5P, GRB7, GSN, GTF2IP20, H2AC18, H2AC19, H2AC6, H2BC12, H2BC21, H2BC4, H2BC5, H2BC8, H3C10, H3C14, H3C15, H3C6, H4C14, H4C8, HACD4,
HBEGF, HCAR2, HCAR3, HERPUD1, HMGCL, HS3ST1, IDUA, IGF2BP3, IMPDH1P10, IPPK, IRS2, ITPRIP, KCNN4, KLF13, KLHL22, KRCC1, KRT23, LA16C-306E5.2, LAMA5, LAMB2, LAMB3, LAPTM4A, LATS2, LGALS3, LGR4,
LIMK1, LRRC37A3, LRRC8A, LY75, LYRM9, MAN2B1, MAP3K5, MARCHF2, MARVELD2, MAST4, MED15, MGAT4B, MIDN, MMP1, MMP15, MN1, MNT, MR1, MVP, MXD1, MYADM, MYOM1, MYZAP, NANOS1, NAPB,
NCCRP1, NCEH1, NCSTN, NECTIN4, NFKBIZ, NLRX1, NUTM2D, P2RY2, P4HTM, PARD6B, PARP4, PCYOX1L, PDGFA, PERP, PIGZ, PIM1, PITPNM1, PLAU, PLAUR, PLEKHG5, PLEKHM1P1, PLXNA1, PODXL, PRDM1, PRSS8,
PSD4, PTK6, PTPRK, PTPRM, RABGAP1L, RABGGTA, RABL6, RAG1, RAP2B, RBFOX2, RHOF, RP1-34B20.21, RP11-235E17.2, RP11-574F21.3, RP11-5A19.5, RP2, RP4-669L17.8, S100A9, SCNN1D, SCYL3, SDC4, SDCBP2, SEMA4B, SERPINB1, SIAE,
SIL1, SKAP2, SLC17A5, SLC22A20P, SLC35D2, SLC52A1, SLC67A1, SMIM14, SNCG, SPINT1, SPIRE2, SQOR, SRD5A3, SSH3, ST3GAL5, STK10, STOML1, SULT1A4, SYNJ2BP, TBC1D10A, TBC1D8, TCF7L2, TCIRG1, TECPR2, THSD4,
TIMP2, TLCD2, TMBIM4, TMC6, TMC7, TMEM132A, TMEM198B, TNFRSF25, TNXB, TPRG1L, TRPM4, TST, TULP3, UXS1, VAMP8, VASN, VGLL3, VSIG10, VWA7, WDR37, WHAMM, WNT7A, ZMIZ2, ZNF117, ZSWIM4

Down-regulated or lower (250):
GJA1, BLOC1S5-TXNDC5, PNP, FABP5, DBF4, HDIP1, TPRKB, MRTO4, MTDH, EMB, RIC8A, AC013461.1, EXOSC3, AP4E1, POLR3B, MCM9, CFAP418, TYMS, CENPA, TAGLN, SNAI2, CHAF1B, HK2, PARG, ACAT2,
TASP1, SAAL1, ZDHHC6, TMEM97, CEP152, FAM169A, PARP1, ALKBH8, MRPS9, ANXA7, SCOC, PAFAH1B2, MOB1B, HSPBP1, C12orf75, BBX, RANGRF, MTFP1, RUMY3, MAD2L2, TMED7-TICAM2, DDX10, OTUD6B, POLR2M, NSMAF,
KCTD9, PTX3, SMCHD1, TSN, URB2, EVA1A, MOCS2, SNAPC1, CTPS1, SPINDOC, RRP15, DHCR24, HAUS1, RNF185, ZBTB12, GPAM, AGBL5, AURKA, NR2F6, CMPK1, PNPT1, SEC23B, DCLRE1A, TTC27, TIMM10,
AC007318.5, HARS1, RAD54L, PRRC2C, TFRC, CIAO2A, SLC7A11, TBC1D5, CRLS1, RBP7, CIPC, NEK4, DARS2, SPIN4, EPOP, METTL1, PCNA, NDC1, WBP1L, DBF4B, ZBTB41, CDC6, PFAS, HTATSF1, MRPS27,
MCM10, RFC1, ALDH1B1, ANKRD28, RPE, UBIAD1, HSPD1, PPP2CA, RPP40, DSEL, PAICS, ACVR1, ZNF511, IRAK1, CENPN, ZFAND1, ZCCHC4, RFC4, RP11-153M3.1, WDR43, ZNF770, BCL9, MSH3, FAF2, WDR36,
PFDN2, MED21, RNASEH2C, GLRX5, CDC42, CIP2A, MRPL35, TK1, IFFO2, VEGFC, SHPK, BET1, QRSL1, ERGIC2, CCNB1IP1, RRP12, DDAH1, MBD3, EPB41L2, MVK, NUP160, CPSF2, GEMIN5, MSH2, SCD,
PUS7, PGBD1, SUMO1, GRB14, GOLGA7, PDPR, DEK, CDCA5, UBE2SP2, KTN1, DSCC1, MTHFD1L, BMS1, RNF121, SMYD5, PRELID2, CCN1, ZCCHC7, KIF14, C6orf89, RRM2B, UCHL5, INSIG1, MMGT1, HPS4,
LIMCH1, POLR1E, DMAC2, STAMBP, C11orf24, SLC25A22, HPS3, SLIT2, CMSS1, SOWAHC, LYRM4, BIRC5, TAF9B, GRK3, MINPP1, FAM204A, SRPRA, DESI2, VANGL2, MLLT1, FPGT, MTOR, MTARC1, SURF2, ENAH,
AMIGO2, PDP2, RAD18, IDI1, INTS4, PMM2, GCSH, MRFAP1L1, IL6, PEX2, TIMM8B, RRS1, TOMM40, MAZ, SLC39A14, ARL2-SNX15, MRPL18, ERG, ZNF271P, ZNF512, MIS18A, GRWD1, UPF3B, CLSPN, SCP2,
ZNHIT3, ARHGEF25, RPN2, PPTC7, PIGW, LRRC47, MAPK14, RTL8A, FANCD2, NHP2, TEX2, CCDC86, UQCRC2, SLC35D4, ATAD5, PLEKHA8, MTX2, TATDN2, BRMS1, USP38, EDN1, UTP20, CCNI, DDIAS, CMTM4

Study: GSE70462
